Organism: Homo sapiens
Source: Harmonizome dataset LINCS L1000 CMAP Signatures of Differentially Expressed Genes for Small Molecules
Set type: small molecule perturbation
Association: gene-small molecule associations by differential expression of gene following small molecule perturbation
Measurement: gene expression by L1000 assay

Increased expression (54):
- VAT1 (vesicle amine transport 1)
- S100P (S100 calcium binding protein P)
- EDNRA (endothelin receptor type A)
- HMGA1 (high mobility group AT-hook 1)
- EIF4EBP1 (eukaryotic translation initiation factor 4E binding protein 1)
- SARS1 (seryl-tRNA synthetase 1)
- GBP2 (guanylate binding protein 2)
- LAMB3 (laminin subunit beta 3)
- HMOX1 (heme oxygenase 1)
- DDIT4 (DNA damage inducible transcript 4)
- S100A2 (S100 calcium binding protein A2)
- SLC7A11 (solute carrier family 7 member 11)
- ABCC3 (ATP binding cassette subfamily C member 3)
- NBPF10 (NBPF member 10)
- ARHGEF2 (Rho/Rac guanine nucleotide exchange factor 2)
- MMP9 (matrix metallopeptidase 9)
- PSAT1 (phosphoserine aminotransferase 1)
- RAP1GAP (RAP1 GTPase activating protein)
- APOLD1 (apolipoprotein L domain containing 1)
- NFIL3 (nuclear factor, interleukin 3 regulated)
- ST3GAL5 (ST3 beta-galactoside alpha-2,3-sialyltransferase 5)
- ATF3 (activating transcription factor 3)
- TSKU (tsukushi, small leucine rich proteoglycan)
- DUSP4 (dual specificity phosphatase 4)
- TIPARP (TCDD inducible poly(ADP-ribose) polymerase)
- FXYD5 (FXYD domain containing ion transport regulator 5)
- CPNE1 (copine 1)
- SOX4 (SRY-box transcription factor 4)
- SERPINA3 (serpin family A member 3)
- CBS (cystathionine beta-synthase)
- CDKN1A (cyclin dependent kinase inhibitor 1A)
- BTG1 (BTG anti-proliferation factor 1)
- NFKBIA (NFKB inhibitor alpha)
- MXRA5 (matrix remodeling associated 5)
- ASNS (asparagine synthetase (glutamine-hydrolyzing))
- PLAU (plasminogen activator, urokinase)
- SPATS2L (spermatogenesis associated serine rich 2 like)
- F13A1 (coagulation factor XIII A chain)
- ASS1 (argininosuccinate synthase 1)
- PHGDH (phosphoglycerate dehydrogenase)
- TSC22D3 (TSC22 domain family member 3)
- ISLR (immunoglobulin superfamily containing leucine rich repeat)
- SHMT2 (serine hydroxymethyltransferase 2)
- P2RX5 (purinergic receptor P2X 5)
- CPD (carboxypeptidase D)
- SQSTM1 (sequestosome 1)
- WDR45 (WD repeat domain 45)
- MAGEA3 (MAGE family member A3)
- DDIT3 (DNA damage inducible transcript 3)
- CHAC1 (ChaC glutathione specific gamma-glutamylcyclotransferase 1)
- GLUL (glutamate-ammonia ligase)
- EIF4B (eukaryotic translation initiation factor 4B)
- SAT1 (spermidine/spermine N1-acetyltransferase 1)
- 1060P11.3

Decreased expression (67):
- MCM10 (minichromosome maintenance 10 replication initiation factor)
- SHCBP1 (SHC binding and spindle associated 1)
- HELLS (helicase, lymphoid specific)
- GINS2 (GINS complex subunit 2)
- PCNA (proliferating cell nuclear antigen)
- CDK1 (cyclin dependent kinase 1)
- CCNA2 (cyclin A2)
- NAT1 (N-acetyltransferase 1)
- SC5D (sterol-C5-desaturase)
- BIRC5 (baculoviral IAP repeat containing 5)
- KIF20A (kinesin family member 20A)
- NCAPG2 (non-SMC condensin II complex subunit G2)
- TNFSF10 (TNF superfamily member 10)
- MAD2L1 (mitotic arrest deficient 2 like 1)
- FEN1 (flap structure-specific endonuclease 1)
- RRM1 (ribonucleotide reductase catalytic subunit M1)
- CA2 (carbonic anhydrase 2)
- TMEM14A (transmembrane protein 14A)
- DUT (deoxyuridine triphosphatase)
- TMPO (thymopoietin)
- DTL (denticleless E3 ubiquitin protein ligase adapter)
- MELK (maternal embryonic leucine zipper kinase)
- RRM2 (ribonucleotide reductase regulatory subunit M2)
- SNRNP25 (small nuclear ribonucleoprotein U11/U12 subunit 25)
- FASTKD5 (FASTK mitochondrial RNA regulator 5)
- ME1 (malic enzyme 1)
- DLGAP5 (DLG associated protein 5)
- SMAD1 (SMAD family member 1)
- DHCR24 (24-dehydrocholesterol reductase)
- POLE2 (DNA polymerase epsilon 2, accessory subunit)
- TK1 (thymidine kinase 1)
- ASF1B (anti-silencing function 1B histone chaperone)
- MCM5 (minichromosome maintenance complex component 5)
- PBK (PDZ binding kinase)
- MCM6 (minichromosome maintenance complex component 6)
- GTPBP8 (GTP binding protein 8)
- RFC2 (replication factor C subunit 2)
- PIN1 (peptidylprolyl cis/trans isomerase, NIMA-interacting 1)
- CLPTM1 (CLPTM1 regulator of GABA type A receptor forward trafficking)
- CDC6 (cell division cycle 6)
- SMC2 (structural maintenance of chromosomes 2)
- FANCI (FA complementation group I)
- PLK1 (polo like kinase 1)
- RFC5 (replication factor C subunit 5)
- STMN1 (stathmin 1)
- SPC25 (SPC25 component of NDC80 kinetochore complex)
- CEP55 (centrosomal protein 55)
- MCM3 (minichromosome maintenance complex component 3)
- IGHM (immunoglobulin heavy constant mu)
- TTK (TTK protein kinase)
- ZWINT (ZW10 interacting kinetochore protein)
- VBP1 (VHL binding protein 1)
- DHCR7 (7-dehydrocholesterol reductase)
- FOXM1 (forkhead box M1)
- SAR1B (secretion associated Ras related GTPase 1B)
- SDC2 (syndecan 2)
- PHACTR2 (phosphatase and actin regulator 2)
- ATAD2 (ATPase family AAA domain containing 2)
- RAD51AP1 (RAD51 associated protein 1)
- TUBB2A (tubulin beta 2A class IIa)
- H4C3 (H4 clustered histone 3)
- RFC3 (replication factor C subunit 3)
- CENPU (centromere protein U)
- CENPA (centromere protein A)
- HACD3 (3-hydroxyacyl-CoA dehydratase 3)
- ADI1 (acireductone dioxygenase 1)
- CCNE2 (cyclin E2)

Set: BRD-K00028814_-666_MCF7_24.0_h_10.0_um
